Organism: Homo sapiens
Source: Enrichr library LINCS L1000 Chem Pert
Set type: genes differentially expressed after treatment with a drug or compound
Resource: https://clue.io/

Up-regulated or higher (88):
- ABI2 (abl interactor 2)
- ACD (ACD shelterin complex subunit and telomerase recruitment factor)
- ADA (adenosine deaminase)
- ADCY2 (adenylate cyclase 2)
- AKR1C3 (aldo-keto reductase family 1 member C3)
- APMAP (adipocyte plasma membrane associated protein)
- ARFGAP1 (ARF GTPase activating protein 1)
- ARHGAP33 (Rho GTPase activating protein 33)
- ARHGAP35 (Rho GTPase activating protein 35)
- ARSD (arylsulfatase D)
- ASB4 (ankyrin repeat and SOCS box containing 4)
- ATP2B3 (ATPase plasma membrane Ca2+ transporting 3)
- ATP5PO (ATP synthase peripheral stalk subunit OSCP)
- ATP6V0A1 (ATPase H+ transporting V0 subunit a1)
- BAHCC1 (BAH domain and coiled-coil containing 1)
- BCL7C (BAF chromatin remodeling complex subunit BCL7C)
- C1orf116 (chromosome 1 open reading frame 116)
- CAPN9 (calpain 9)
- CCKBR (cholecystokinin B receptor)
- CCND2 (cyclin D2)
- CDC14B (cell division cycle 14B)
- CDC45 (cell division cycle 45)
- CEP104 (centrosomal protein 104)
- CHGA (chromogranin A)
- CLTB (clathrin light chain B)
- COL4A3 (collagen type IV alpha 3 chain)
- CYP2E1 (cytochrome P450 family 2 subfamily E member 1)
- CYP2W1 (cytochrome P450 family 2 subfamily W member 1)
- DDB1 (damage specific DNA binding protein 1)
- DECR2 (2,4-dienoyl-CoA reductase 2)
- DTNA (dystrobrevin alpha)
- DYRK2 (dual specificity tyrosine phosphorylation regulated kinase 2)
- EI24 (EI24 autophagy associated transmembrane protein)
- EN1 (engrailed homeobox 1)
- ENPP1 (ectonucleotide pyrophosphatase/phosphodiesterase 1)
- EPHX2 (epoxide hydrolase 2)
- FAM234B (family with sequence similarity 234 member B)
- FBXO9 (F-box protein 9)
- H2BC4 (H2B clustered histone 4)
- HAVCR1 (hepatitis A virus cellular receptor 1)
- HCG4B (HLA complex group 4B)
- HLA-DRA (major histocompatibility complex, class II, DR alpha)
- HSPA13 (heat shock protein family A (Hsp70) member 13)
- HUNK (hormonally up-regulated Neu-associated kinase)
- IL16 (interleukin 16)
- INHBE (inhibin subunit beta E)
- INKA2 (inka box actin regulator 2)
- ITGB5 (integrin subunit beta 5)
- KBTBD11 (kelch repeat and BTB domain containing 11)
- KCND3 (potassium voltage-gated channel subfamily D member 3)
- KCNK7 (potassium two pore domain channel subfamily K member 7)
- LAMB4 (laminin subunit beta 4)
- LHCGR (luteinizing hormone/choriogonadotropin receptor)
- LMX1B (LIM homeobox transcription factor 1 beta)
- MAP3K7 (mitogen-activated protein kinase kinase kinase 7)
- MARS1 (methionyl-tRNA synthetase 1)
- MIS18A (MIS18 kinetochore protein A)
- MTCL1 (microtubule crosslinking factor 1)
- NOP14-AS1 (NOP14 antisense RNA 1)
- NPEPL1 (aminopeptidase like 1)
- NR0B1 (nuclear receptor subfamily 0 group B member 1)
- NR0B2 (nuclear receptor subfamily 0 group B member 2)
- NRXN2 (neurexin 2)
- ODR4 (odr-4 GPCR localization factor homolog)
- OR2W1 (olfactory receptor family 2 subfamily W member 1)
- OXA1L (OXA1L mitochondrial inner membrane insertase)
- PNP (purine nucleoside phosphorylase)
- POU3F2 (POU class 3 homeobox 2)
- QTGAL (queuosine-tRNA galactosyltransferase)
- RAD50 (RAD50 double strand break repair protein)
- RASL12 (RAS like family 12)
- RPA1 (replication protein A1)
- RRAGA (Ras related GTP binding A)
- RREB1 (ras responsive element binding protein 1)
- SLC26A1 (solute carrier family 26 member 1)
- SULT1E1 (sulfotransferase family 1E member 1)
- SZRD1 (SUZ RNA binding domain containing 1)
- TAF1A (TATA-box binding protein associated factor, RNA polymerase I subunit A)
- TBC1D1 (TBC1 domain family member 1)
- TGM2 (transglutaminase 2)
- TMEM230 (transmembrane protein 230)
- TXNRD1 (thioredoxin reductase 1)
- VIPAS39 (VPS33B interacting protein, apical-basolateral polarity regulator, spe-39 homolog)
- WASHC3 (WASH complex subunit 3)
- WNT7A (Wnt family member 7A)
- WSB2 (WD repeat and SOCS box containing 2)
- YRDC (yrdC N6-threonylcarbamoyltransferase domain containing)
- ZNF780B (zinc finger protein 780B)

Down-regulated or lower (41):
SH3BP5, ADCY2, LINC01565, FOXG1, SQOR, RHOA, DYNLL1, STAT5B, ARHGAP25, BABAM2, BCR, PLK1, AKR1C1, VAT1, IL4R, PPIL2, GHRHR, SLC19A4P, PTPRK, DSG2, TMEM109, MELK, ATP6V1D, BEX4, RFX5,
PHKG2, FAT1, WASF3, AP1S2, ASIC2, DNAJA3, RFC2, C3, STAMBP, ABCG1, TRIB1, TSPAN3, NOSIP, HSPH1, ABCC3, CDC16

Gene list: CPC013 A375 6H-BRD-U82589721-10.0
